Gene set: CPC007 HT29 24H-BRD-A76641868-10.0
Species: Homo sapiens
Database: Enrichr library LINCS L1000 Chem Pert
Set type: genes differentially expressed after treatment with a drug or compound
Resource: https://clue.io/

Up-regulated or higher (48):
ABHD2, ACTL7A, ADH5, ARID1A, ASB4, ASRGL1, BBS7, BBX, BMAL1, BRD3OS, C5, CA14, CASKIN2, CASP6, CBLL1, CD74, CDH3, CDKN1B, CFH, CLCNKB, CNOT8, COPS8, CORIN, DDX23, DIPK2B,
DKFZP434A062, DSG2, ERAP1, GBX2, GNG5, GRTP1, HEMK1, IFNA2, IGFBP1, IL16, INVS, ITFG1, MARS1, NOLC1, POLD4, PPP1CA, PRKAR1A, PTGES, RNF34, SIRT3, SNAP25, SNCA, ZC3H7B

Down-regulated or lower (28):
AQP1, C11orf58, CALM1, CCDC30, CD44, CHD7, CHD8, DOCK6, EPS8, HHLA1, IMPG1, IPO7, KAT8, MAPK13, MCFD2, MTCL1, NALF2, NPBWR2, NPR2, NR3C2, PHKB, PPFIA1, PRDX6, SPDEF, TMEM62,
TRMT5, ZNF79, ZSWIM1
